MAST1
Homo sapiens, Harmonizome dataset CM4AI KOLF21J CRISPRi Gene Perturbation Atlas

microtubule associated serine/threonine kinase 1.  (NCBI Entrez Gene Database, 22983)

Set type: gene perturbation
Association: gene-gene perturbation associations by differential expression of gene A following perturbation of gene B
Measurement: gene expression by RNA-seq

Increased expression (269):
OR52H1, CSTL1, OR2J3, PDE7B, SLC15A5, RSPO1, GABRA1, CA1, ADGB, BIRC7, PTGFR, TRPV6, LMO1, CLEC19A, PEAR1, PI16, LRRTM2, HEATR9, ANKRD22, NCMAP, PDIA2, GLUD2, DCAF4L1, PON1, PCDHB4,
SLC35G5, SFTPB, RPL3L, TPH1, WFDC11, ACADL, PSD2, MNX1, MS4A12, VWC2L, LPA, OR14A2, CHRDL2, RAB7B, FGF6, CLCF1, MYL3, ZSCAN22, RGPD4, KCNE1, CELA1, SHE, LRRIQ4, KHDRBS2, CRYGB,
LBX2, TAS2R19, SULT6B1, CDCP2, MS4A4A, SPMIP10, STYXL2, ERVW-1, PROP1, FMO2, TMPRSS6, CFC1, OR51M1, WNT9B, PABPC1L2B, CDKN2A, CCR9, CCN3, SMIM41, CPHXL2, EPCIP, PRR20G, LRRC8C-DT, CPNE8-AS1, IFT70B,
MDFIC2, FLACC1, CABCOCO1, BNIP5, PLPP4, CLXN, SLC45A2, TLR7, SLC22A16, SYCP2, MS4A6E, NDRG1, OR5P3, STKLD1, CD274, KLRC2, CSRP3, MYO7A, NR1H4, LOC107986837, TAS2R30, OR2A5, HAPLN2, SIM2, CXCL14,
OR2AT4, MEOX1, C3orf80, CD48, MAG, CYP2F1, TRIM60, TEX101, SCGN, ANXA8, CLEC7A, TCEA3, ZNF703, CST7, ZC3H12D, PKHD1L1, CTAGE4, ANKRD61, NOX3, ANKRD55, CNTF, RFPL1, PCDHGB4, PCDHGB7, FNDC8,
RGS11, CTSF, KCNK9, MORN5, ZNF750, SLC17A8, TEKT2, CD248, PRDM9, CCDC27, C22orf42, KLK11, PCDHGA3, IFNL4, PCDH12, CLEC4G, CLEC4D, TTC16, TAS2R50, SLCO2B1, RNASE13, PRM1, SPINK9, PRPH, KLK2,
KLK7, VWA7, KCNC2, GLRA1, USP17L2, SCN3A, SMPD1, GBX1, LIMS3, CCNA1, SERPINB3, SERPINB2, C9orf50, CCDC177, GALNTL6, RAD51AP2, MZB1, GALNTL5, HTR4, PIK3R6, GALNT15, RNF222, POTEF, FITM1, PRR15L,
TBC1D26, DEFB135, PRSS54, FOSB, PFN4, IER5L, CD27, TMEM150B, CMTM5, TMIGD3, PLA2G4E, SP100, GLIPR1, CD247, OXR1, SLC1A4, TMEM255B, NPIPB6, VARS2, FBLN5, PRKCA, CC2D1B, POGLUT2, GTF3C4, COL5A1,
TGIF2, EDC4, TRIT1, KIF4A, RBM22, PDPN, MTA2, EFCAB9, ESRRB, MAPT, SETX, SPATA13, MYL5, CACNG2, KCTD20, SLC30A10, TMED6, TCEA1, GRM7, C14orf39, MPRIP, EARS2, PP2D1, NCF2, ADCK5,
HOGA1, PHYHIPL, SLC34A2, ECRG4, PCED1A, SSR2, PIAS2, DTNB, TMC7, ZNF687, TRAF3, SMDT1, ATP2A2, ACSL1, BEST1, TSEN15, RSPO2, ZFYVE21, SRRM3, SCAMP3, SS18L1, FBXO25, CELF1, EXOC4, RPL41,
MBP, DERL1, HCFC1R1, TVP23C, SLC4A4, PTK2B, SP1, SMIM3, ZNF26, POMZP3, HJURP, FSIP1, CFD, DCTN2, C3orf18, FAM3B, RAF1, PXMP2, CYP19A1

Decreased expression (135):
ABCD3, ANKRD9, FGF14, KLHL34, ADH6, MICU3, RENBP, ATP5MG, GUCY1B1, MCEE, CATSPERD, IAPP, CHAD, DSCAML1, MFSD6L, DCAF12L2, CD79B, THEM6, CD38, SLC5A11, SFTPD, FAM229A, CHADL, B3GNT9, CSNK2A3,
FGF4, GDNF, CCL5, CFAP45, MPPED1, ADGRG3, VSTM1, LRRC26, SHD, ZNF843, RAB36, SIM1, LSMEM1, ZCCHC18, HSD17B6, SERPINI2, CFAP73, PTPRK, KLHDC8B, PSMC6, RAD17, MRFAP1, MGAT4B, DPH1, TUBA1B,
WDFY2, QSOX2, FBXO30, HSP90AB1, ETS2, EXOSC3, PBK, GNB2, PCBD1, ZNF79, AJAP1, TEX14, PSMB7, ZNF487, MAPKAPK3, CCT8, SNAI3, RHOG, AATF, SEMA7A, GRM1, TOMM40, CCDC15, FEN1, RDH14,
TUBB2B, ABHD10, EIF2AK2, UBXN2B, CRLF3, CPEB3, EXO5, CFAP20, MARK2, XK, FAM162B, SMIM12, NSG1, COLGALT2, MAP3K14, CCP110, COA4, USF3, TMEM120B, KCNK5, PNKD, WDR48, UBE2D2, GRPR, BEST2,
PRSS3, CYP3A7, AFG1L, NUTM1, IVD, CDKL4, CPNE5, ABR, PCYOX1L, ATRX, NFKBIL1, RNFT2, ENTR1, SLC23A2, MRPL10, ZNF480, POU3F1, HUS1, MAPDA, NOP16, GEM, TIMCC, HLA-DQB1, MCMDC2, GALNS,
COL16A1, SPATA18, SLC35F2, KIAA0408, CHP1, OSTC, CORO1A, H2BC17, KRABD3, ABCB5
